Increased sensitivity to drug in SUM149PT, Olaparib 0.2 µM
Homo sapiens, BioGRID ORCS

Authors screened for genes whose KO resulted in decreased cell proliferation in the presence of olaparib|High confidence hits (FDR<=1% + >=2 cell lines at FDR<=10%)|Mutants are enhancers of PARP-inhibition cytotoxicity

Cells: SUM149PT (Breast Cancer Cell Line)
Setup: Drug Exposure, 15 Days, Olaparib 0.2 µM
Phenotype: response to chemicals
Library: TKO (Toronto Knockout) v1 (CRISPRn, knockout, Cas9)
Format: Pool, negative selection
Genes scored: 15463
Analysis: DrugZ
Study: Zimmermann M (2018), PMID 29973717

Hits (107):
- FANCA (FA complementation group A): Z-score -15.4
- FANCC (FA complementation group C): Z-score -13.7
- RAD51C (RAD51 paralog C): Z-score -12.4
- FANCI (FA complementation group I): Z-score -11.5
- FANCD2 (FA complementation group D2): Z-score -9.98
- FAAP24 (FA core complex associated protein 24): Z-score -8.78
- UBE2T (ubiquitin conjugating enzyme E2 T): Z-score -8.73
- RNASEH2A (ribonuclease H2 subunit A): Z-score -8.54
- XRCC3 (X-ray repair cross complementing 3): Z-score -8.32
- AUNIP (aurora kinase A and ninein interacting protein): Z-score -7.72
- RNASEH2B (ribonuclease H2 subunit B): Z-score -7.63
- TRAIP (TRAF interacting protein): Z-score -7.46
- PPP1R8 (protein phosphatase 1 regulatory subunit 8): Z-score -7.2
- SCAF4 (SR-related CTD associated factor 4): Z-score -7.16
- ZGRF1 (zinc finger GRF-type containing 1): Z-score -7.09
- PALB2 (partner and localizer of BRCA2): Z-score -6.89
- FANCF (FA complementation group F): Z-score -6.74
- FANCE (FA complementation group E): Z-score -6.67
- RBBP8 (RB binding protein 8, endonuclease): Z-score -6.57
- RNASEH2C (ribonuclease H2 subunit C): Z-score -6.53
- LIG1 (DNA ligase 1): Z-score -6.38
- XRCC2 (X-ray repair cross complementing 2): Z-score -6.37
- COL20A1 (collagen type XX alpha 1 chain): Z-score -6.37
- FANCB (FA complementation group B): Z-score -6.25
- DNPH1 (2'-deoxynucleoside 5'-phosphate N-hydrolase 1): Z-score -6.03
- ATRIP (ATR interacting protein): Z-score -5.95
- HROB (homologous recombination factor with OB-fold): Z-score -5.85
- CNOT4 (CCR4-NOT transcription complex subunit 4): Z-score -5.84
- FANCG (FA complementation group G): Z-score -5.82
- HELQ (helicase, POLQ like): Z-score -5.68
- SPIDR (scaffold protein involved in DNA repair): Z-score -5.59
- TRIR (telomerase RNA component interacting RNase): Z-score -5.49
- RPRD1B (regulation of nuclear pre-mRNA domain containing 1B): Z-score -5.45
- CCDC177 (coiled-coil domain containing 177): Z-score -5.33
- BOD1L1 (biorientation of chromosomes in cell division 1 like 1): Z-score -5.32
- CSTF1 (cleavage stimulation factor subunit 1): Z-score -5.18
- MCM8 (minichromosome maintenance 8 homologous recombination repair factor): Z-score -5.15
- RBM33 (RNA binding motif protein 33): Z-score -5.15
- RPA1 (replication protein A1): Z-score -5.14
- DIP2B (DIP2 acetate--CoA ligase B (putative)): Z-score -5.14
- WRAP53 (WD repeat containing antisense to TP53): Z-score -5.12
- MRE11 (MRE11 double strand break repair nuclease): Z-score -5.12
- CDKN3 (cyclin dependent kinase inhibitor 3): Z-score -5.09
- BRCA2 (BRCA2 DNA repair associated): Z-score -5.02
- DNA2 (DNA replication helicase/nuclease 2): Z-score -5.02
- TSC1 (TSC complex subunit 1): Z-score -5
- WRN (WRN RecQ like helicase): Z-score -5
- RAD51B (RAD51 paralog B): Z-score -4.98
- USP9X (ubiquitin specific peptidase 9 X-linked): Z-score -4.97
- WDR48 (WD repeat domain 48): Z-score -4.97
- CNOT3 (CCR4-NOT transcription complex subunit 3): Z-score -4.95
- PSMA7 (proteasome 20S subunit alpha 7): Z-score -4.95
- FH (fumarate hydratase): Z-score -4.86
- RAD51D (RAD51 paralog D): Z-score -4.8
- NUP62 (nucleoporin 62): Z-score -4.75
- CDK2AP2 (cyclin dependent kinase 2 associated protein 2): Z-score -4.69
- ARGLU1 (arginine and glutamate rich 1): Z-score -4.69
- FAAP20 (FA core complex associated protein 20): Z-score -4.68
- CLUH (CLUH binding protein of NUMT mRNA): Z-score -4.65
- CNOT2 (CCR4-NOT transcription complex subunit 2): Z-score -4.63
- POLR2B (RNA polymerase II subunit B): Z-score -4.62
- COPS5 (COP9 signalosome subunit 5): Z-score -4.6
- UROD (uroporphyrinogen decarboxylase): Z-score -4.57
- POLR3A (RNA polymerase III subunit A): Z-score -4.47
- C16orf86 (chromosome 16 open reading frame 86): Z-score -4.46
- PARP2 (poly(ADP-ribose) polymerase 2): Z-score -4.43
- DTL (denticleless E3 ubiquitin protein ligase adapter): Z-score -4.43
- CNOT11 (CCR4-NOT transcription complex subunit 11): Z-score -4.41
- THOC1 (THO complex subunit 1): Z-score -4.4
- RTF1 (RTF1 homolog, Paf1/RNA polymerase II complex component): Z-score -4.38
- EMSY (EMSY transcriptional repressor, BRCA2 interacting): Z-score -4.33
- LRWD1 (leucine rich repeats and WD repeat domain containing 1): Z-score -4.15
- FANCM (FA complementation group M): Z-score -4.12
- KDM8 (lysine demethylase 8 (putative)): Z-score -4.02
- PTPA (protein phosphatase 2 phosphatase activator): Z-score -3.97
- SRSF11 (serine and arginine rich splicing factor 11): Z-score -3.83
- SF3B5 (splicing factor 3b subunit 5): Z-score -3.78
- CENPW (centromere protein W): Z-score -3.63
- MUS81 (MUS81 structure-specific endonuclease subunit): Z-score -3.58
- SACM1L (SAC1 like phosphatidylinositide phosphatase): Z-score -3.55
- CDK5 (cyclin dependent kinase 5): Z-score -3.48
- CHRAC1 (chromatin accessibility complex subunit 1): Z-score -3.46
- BRCA1 (BRCA1 DNA repair associated): Z-score -3.45
- PSMC3IP (PSMC3 interacting protein): Z-score -3.4
- ATM (ATM serine/threonine kinase): Z-score -3.35
- SARS1 (seryl-tRNA synthetase 1): Z-score -3.32
- PHF12 (PHD finger protein 12): Z-score -3.28
- CREM (cAMP responsive element modulator): Z-score -3.24
- GTF2B (general transcription factor IIB): Z-score -3.23
- ZNF574 (zinc finger protein 574): Z-score -3.23
- XKR7 (XK related 7): Z-score -3.19
- SF3B3 (splicing factor 3b subunit 3): Z-score -3.12
- ATR (ATR checkpoint kinase): Z-score -3.09
- BARD1 (BRCA1 associated RING domain 1): Z-score -3.08
- SMC6 (structural maintenance of chromosomes 6): Z-score -3.08
- EME1 (essential meiotic structure-specific endonuclease 1): Z-score -3.07
- PNKP (polynucleotide kinase 3'-phosphatase): Z-score -3.04
- ANAPC2 (anaphase promoting complex subunit 2): Z-score -3.03
- CHD1L (chromodomain helicase DNA binding protein 1 like): Z-score -3
- HUS1 (HUS1 checkpoint clamp component): Z-score -2.96
- ZNF512B (zinc finger protein 512B): Z-score -2.94
- PGD (phosphogluconate dehydrogenase): Z-score -2.92
- COMMD1 (copper metabolism domain containing 1): Z-score -2.91
- TONSL (tonsoku like, DNA repair protein): Z-score -2.88
- TRAPPC4 (trafficking protein particle complex subunit 4): Z-score -2.87
- HJURP (Holliday junction recognition protein): Z-score -2.84
- DDX46 (DEAD-box helicase 46): Z-score -2.83
